AMG-837
Homo sapiens, Enrichr library LINCS L1000 Chem Pert Consensus Sigs

Set type: genes differentially expressed after treatment with a drug or compound
Resource: https://maayanlab.cloud/sigcom-lincs/#/Download

Up-regulated or higher (249):
ABCA8, ABCB1, ABHD3, ACOT9, ACSL1, ACVR1B, ADD3, ADI1, ADM, ADRB2, AGPAT5, AGT, AHSG, AK1, AK4, AKAP12, AKR1C1, AKR1C2, AKR1C3, ALB, ALDH1A1, AMACR, AMBP, AOC1, APLP2,
APOA2, APOH, AQP1, ASPH, ATP6V0E2, BICC1, BMP4, CACNA1A, CALR, CARMIL1, CASP2, CFH, CH25H, CHPT1, CHRDL1, CISD1, CLDN1, CLEC2B, COBL, COBLL1, COL9A3, CPA3, CPD, CPE, CPNE1,
CSAD, CST1, CST4, CTSC, CXCL14, CYTL1, DAB2, DAXX, DCN, DCXR, DDX21, DERA, DKK1, DLC1, DNAJC12, DNAJC6, EGR2, EIF1AX, EIF5, ELF5, ELOVL2, ENDOD1, ENPP1, EPS8, FABP5,
FAIM2, FAR2, FERMT2, FGF1, FGFR3, FKBP1B, FOXC1, FXYD1, GALNT7, GAP43, GATM, GGH, GLUD2, GMDS, GNAI1, GNAL, GNG11, GOLGA8A, GOLGA8H, GOLT1B, GPC3, GPC4, GPM6B, GPX2, GPX7,
GRIA2, HAT1, HHEX, HIGD1A, HK2, HLF, HMGCS2, HOMER1, HOXD1, HSDL2, HSPA12A, ID1, IFRD2, IGF2BP3, IGFBP6, IL17RB, IQGAP2, ITGA6, ITIH2, ITM2A, ITPRID2, KCNAB1, KCNJ15, KCNJ16, KDM6A,
KLF10, LAMA2, LEPROT, LRP2, MAN1A1, MAP1B, MAP2K6, MAP7, MATN2, MFAP5, MRPL42, MSL1, MSRA, MT1M, MTUS1, MYO1B, NDUFAF3, NEFH, NEFM, NID2, NKX2-2, NOS3, NPTX1, NPY, NQO1,
OSMR, OXA1L, PA2G4, PAN2, PBK, PCDH9, PCOLCE2, PCSK1, PDGFD, PDZD2, PDZK1, PENK, PFKL, PLEKHB1, PLK1, PLK2, PLP1, PLPP1, PLS3, PNKP, POLR2E, PPP2R2A, PRIM1, PRKACB, PROM1,
PTPRZ1, PVALB, QDPR, RBP4, RCAN2, RELN, RGS16, RHOB, RHOBTB3, RNF128, RPA3, S100B, SC5D, SCG3, SCGB1D2, SCGB2A1, SCGB2A2, SCML1, SDC2, SELENOP, SFRP4, SGPP1, SH3GL2, SIGMAR1, SLC30A1,
SLC35G2, SLC39A8, SMARCA1, SMC1A, SNAP25, SNTB2, SORD, SORL1, SPATS2L, SPINK1, SPOCK1, SPP1, SRM, SSR3, STEAP1, STK39, STMN2, STS, STUB1, SV2B, SYT1, TAC1, TBC1D4, TENT5A, TF,
TGFBR2, THBS4, TMED5, TMEM176A, TMEM176B, TMEM185B, TMEM243, TMPO, TMT1A, TNFAIP6, TNFRSF11B, TOX3, TSPAN8, TUBA4A, TUBB2A, TUBB2B, TXNDC9, UCHL1, UGT2B28, UXS1, WASHC4, YWHAH, ZBTB18, ZIC1

Down-regulated or lower (245):
AAMDC, ABCA3, ACAT2, ADAMDEC1, AGR2, ALDH1A2, ALDH3A2, ARHGEF18, ATP2B4, ATP6V1D, ATXN1, BIRC3, BLNK, BPIFA1, BRD4, BST1, BST2, C5AR1, CASP1, CCL20, CCL5, CD1D, CD2, CD247, CD3D,
CD3E, CD4, CD55, CD68, CD8A, CD9, CDC25B, CDH17, CES2, CIAO3, CKM, CLDN3, CLEC7A, CNPY3, COG5, COL6A1, COL6A2, CR1, CRCT1, CRNN, CRYBG1, CSF2RB, CSTA, CTSK, CXCL1,
CXCL10, CXCL13, CXCL2, CXCL3, CXCL5, CXCL8, CYP3A5, DCUN1D4, DDX3Y, DES, DLD, DLG5, DMBT1, DUSP5, DVL2, E2F2, EEF1D, EFNB3, EIF1AY, EMX2, ENO2, ENTPD1, EPHB2, EPHB4, FABP6,
FADS2, FCER1G, FDPS, FGR, FOXF1, FXYD3, G6PD, GATA6, GJA1, GM2A, GNLY, GSTA4, GZMA, HBP1, HLA-DPA1, HLA-DRA, HLA-DRB1, HSPA1A, IFI16, IFITM1, IFT27, IGFBP5, IKZF1, IL1RN, IL2RG,
IL7R, IRF8, ISYNA1, ITGAM, ITK, JAG1, KDM5D, KLK10, KLK11, KLK12, KLK13, KLRB1, KRT13, LAMB2, LCK, LCN2, LDOC1, LEF1, LGALS2, LGALS3, LGALS3BP, LGALS4, LTB, LTBP1, MAGEA4,
MGRN1, MINK1, MLPH, MMP1, MMP9, MNAT1, MRPS16, MS4A1, MSLN, MSMB, MTMR11, MUC16, MUC5B, MYBL1, MYL1, NAMPT, NBR1, NCF2, NEO1, NFKBIE, NINL, NOP53, NOTCH3, NUDT9, NUPR1,
NUSAP1, NXN, PAPSS2, PBXIP1, PCGF2, PF4, PGGHG, PI3, PIK3CD, PIK3R3, PLA1A, PLAC8, PLCB3, POLG2, PPBP, PPP2R5C, PRKAR2B, PRKCH, PRKCQ, PSAP, PTGES, PTGS2, PTP4A3, PXN, RAB25,
RASGRP1, RBM34, REG1A, REG1B, RGS10, RHCG, RIT1, RND3, RSF1, RXRA, S100A12, S100A8, S100A9, S100P, SAMSN1, SCEL, SEC24C, SERPINB2, SERPINB9, SHB, SHC1, SI, SLC24A3, SLC6A14, SLC6A8,
SLC7A7, SLURP1, SMARCD3, SMYD3, SOD2, SOX11, SPINK5, SPRR2B, SQSTM1, SRC, SRGN, SRRM2, STAB1, STAR, STAT3, STC2, TCF7, TGFBI, TGM1, TIMP1, TIMP2, TLR4, TM4SF20, TMC5, TMEM100,
TMEM63A, TMPRSS11D, TNFAIP2, TNFAIP3, TNIP1, TNNT1, TPM2, TRIB2, TRIP6, TSPAN12, TSPOAP1, VEGFA, VNN1, VWF, WBP1L, WT1, YME1L1, ZNF185, ZNF277, ZNF331
